# GSE246576,GSE246826 0 V 1 DAPAGLIFLOZIN MOUSE

Organism: Mus musculus
Source: Enrichr library RummaGEO DrugPerturbations 2025
Set type: genes differentially expressed after treatment with a drug or compound
Resource: https://rummageo.com/

Up-regulated or higher (98):
- Slc7a1 (solute carrier family 7 (cationic amino acid transporter, y+ system), member 1)
- Plscr3 (phospholipid scramblase 3)
- Map3k20 (mitogen-activated protein kinase kinase kinase 20)
- Mpig6b (megakaryocyte and platelet inhibitory receptor G6b)
- Rbm3 (RNA binding motif (RNP1, RRM) protein 3)
- Mr1 (major histocompatibility complex, class I-related)
- Rnf38 (ring finger protein 38)
- Cnpy3 (canopy FGF signaling regulator 3)
- Sp3 (trans-acting transcription factor 3)
- Polm (polymerase (DNA directed), mu)
- Zfp354a (zinc finger protein 354A)
- Pgam2 (phosphoglycerate mutase 2)
- Cyp4v3 (cytochrome P450, family 4, subfamily v, polypeptide 3)
- Sulf2 (sulfatase 2)
- Lhfpl3 (lipoma HMGIC fusion partner-like 3)
- Kbtbd13 (kelch repeat and BTB (POZ) domain containing 13)
- Slc41a3 (solute carrier family 41, member 3)
- Egr1 (early growth response 1)
- Glud1 (glutamate dehydrogenase 1)
- Bhmt (betaine-homocysteine methyltransferase)
- Fancm (Fanconi anemia, complementation group M)
- Gsto1 (glutathione S-transferase omega 1)
- Cchcr1 (coiled-coil alpha-helical rod protein 1)
- Brca2 (breast cancer 2, early onset)
- Ephx1 (epoxide hydrolase 1, microsomal)
- Tes (testin LIM domain protein)
- Itm2b (integral membrane protein 2B)
- Arglu1 (arginine and glutamate rich 1)
- Pacs1 (phosphofurin acidic cluster sorting protein 1)
- Maged2 (MAGE family member D2)
- Maob (monoamine oxidase B)
- Tmem239 (transmembrane 239)
- Cst8 (cystatin 8 (cystatin-related epididymal spermatogenic))
- Tubgcp2 (tubulin, gamma complex component 2)
- Apoe (apolipoprotein E)
- Paip2b (poly(A) binding protein interacting protein 2B)
- Lypd6 (LY6/PLAUR domain containing 6)
- Poln (DNA polymerase N)
- Rergl (RERG/RAS-like)
- Batf3 (basic leucine zipper transcription factor, ATF-like 3)
- Best3 (bestrophin 3)
- Zfp512b (zinc finger protein 512B)
- Parp12 (poly (ADP-ribose) polymerase family, member 12)
- Scnn1b (sodium channel, nonvoltage-gated 1 beta)
- Kcnj10 (potassium inwardly-rectifying channel, subfamily J, member 10)
- Slc2a4 (solute carrier family 2 (facilitated glucose transporter), member 4)
- Dtna (dystrobrevin alpha)
- Atp2b4 (ATPase, Ca++ transporting, plasma membrane 4)
- Ift46 (intraflagellar transport 46)
- Pdk1 (pyruvate dehydrogenase kinase, isoenzyme 1)
- Eif4enif1 (eukaryotic translation initiation factor 4E nuclear import factor 1)
- Naa40 (N(alpha)-acetyltransferase 40, NatD catalytic subunit)
- Trh (thyrotropin releasing hormone)
- Med9 (mediator complex subunit 9)
- Ankrd34c (ankyrin repeat domain 34C)
- Elavl3 (ELAV like RNA binding protein 3)
- Optn (optineurin)
- DYNLT2
- B3gnt4 (UDP-GlcNAc:betaGal beta-1,3-N-acetylglucosaminyltransferase 4)
- Fzd7 (frizzled class receptor 7)
- Crabp1 (cellular retinoic acid binding protein I)
- Mvp (major vault protein)
- Ppp1r7 (protein phosphatase 1, regulatory subunit 7)
- Abca5 (ATP-binding cassette, sub-family A member 5)
- Eftud2 (elongation factor Tu GTP binding domain containing 2)
- Niban1 (niban apoptosis regulator 1)
- Hrk (harakiri, BCL2 interacting protein (contains only BH3 domain))
- Tgfbr3l (transforming growth factor, beta receptor III-like)
- Calml3 (calmodulin-like 3)
- Mtbp (MDM2 binding protein)
- Atp4a (ATPase, H+/K+ exchanging, gastric, alpha polypeptide)
- Cbx7 (chromobox 7)
- Nap1l5 (nucleosome assembly protein 1-like 5)
- Slc4a3 (solute carrier family 4 (anion exchanger), member 3)
- Tpd52l1 (tumor protein D52-like 1)
- Fos (Fos proto-oncogene, AP-1 transcription factor subunit)
- Samd4 (sterile alpha motif domain containing 4)
- Cirbp (cold inducible RNA binding protein)
- Gpd1l (glycerol-3-phosphate dehydrogenase 1-like)
- Man2a1 (mannosidase 2, alpha 1)
- Tubgcp5 (tubulin, gamma complex component 5)
- Eif5a2 (eukaryotic translation initiation factor 5A2)
- Wwox (WW domain-containing oxidoreductase)
- Unk (unkempt family zinc finger)
- Cfap65 (cilia and flagella associated protein 65)
- Tmem38a (transmembrane protein 38A)
- Iqcn (IQ motif containing N)
- Klc1 (kinesin light chain 1)
- Cd2ap (CD2-associated protein)
- Cuedc1 (CUE domain containing 1)
- Abcc4 (ATP-binding cassette, sub-family C member 4)
- Slc35f2 (solute carrier family 35, member F2)
- Casp7 (caspase 7)
- Ago4 (argonaute RISC catalytic subunit 4)
- Zfyve9 (zinc finger, FYVE domain containing 9)
- Rab27a (RAB27A, member RAS oncogene family)
- Ormdl3 (ORM1-like 3 (S. cerevisiae))
- Lad1 (ladinin)

Down-regulated or lower (102):
Aacs, Acat1, ADH1C, Aggf1, Agpat1, Aifm1, Alpk1, Arl10, Arpp19, Arsb, Aspdh, Aspg, Atg3, Atp6v0a4, Baz1b, C2cd2l, Ca4, Cacybp, Calm3, Ccdc180, Ccpg1, Cct3, Cideb, Cldn2, Clybl,
Crtap, Cul9, Dhx29, Dynll1, Gabbr2, Gcc1, Ggact, Glb1, Gpr137b, H3c13, Hacd2, Hdhd2, Hemk1, Hexb, Hsp90aa1, Hsp90ab1, Ift27, Itsn2, Josd2, Kansl1l, Kif12, Lamtor5, Lman2l, Lrpprc, Lyrm4,
Mafg, Map3k4, Melk, Mettl26, Mn1, Mogs, Mrpl50, Mrps7, Mylk3, Nectin3, Neurog2, Nfia, Nup50, Nus1, Patj, Pepd, Pknox1, Ppm1k, Proc, Prr15l, Ranbp6, Rangap1, Rdh5, Rdx, Rgl1,
Rmnd1, Rpl7l1, Scpep1, Sdhaf4, Sec11a, Slc22a17, Slc25a21, Slc67a1, Smarcd2, Smo, Snx3, Sod1, Spty2d1, Stk16, Stxbp4, Syngr2, Tgm7, Tmem70, Tmppe, Tor1aip2, Ulk2, Vegfa, Vil1, Zbtb11, Zfp276,
Zmym1, ZNF444

Study: GSE246576, GSE246826
